# FFAR1 knockdown 96h HA1E

Organism: Homo sapiens
Source: Enrichr library L1000 Kinase and GPCR Perturbations
Set type: genes differentially expressed after knockdown, knockout, mutation or overexpression of the named gene
Resource: https://clue.io/

Up-regulated or higher (300):
ABCD4 ACSL3 ACTR8 ADAM18 ADGRE1 ADSS2 AKAP17A ALDOAP2 ANKRD26 ANKRD55 ANO2 AP3B2 APOBR ATPAF2 ATRX B3GALT1 BBS9 BEST1 BPESC1 BUD31 C2orf68 CA4 CACNG3 CCDC121 CCDC177
CCDC181 CCL22 CCL7 CCN1 CCN2 CCNJL CCPG1 CD22 CD4 CDA CDC25C CEP152 CEP41 CES1 CHD4 CHD5 CHRNA1 CNTN6 CNTNAP3B COL9A1 COLEC10 CPLANE1 CPSF4 CTRL CXCL2
CYP4F2 CYRIA DCX DDAH1 DDIT4 DDX4 DENND4B DFFB DGCR6L DHODH DHRS2 DLGAP2 DMRT1 DPF2 DUS4L DYRK2 E2F3 EFNB1 EIF2AK3 EIF3F EIF3H EMX1 ENTREP2 EPB41L5 EPHA4
ERBB3 ETAA1 FAM124B FAM90A1 FGF22 FGFR2 FKRP FLJ20712 FRAT1 GABRA3 GABRB1 GAD2 GCKR GCNT4 GH1 GPC5 GPR143 GPR50 GUCA2B H2AC15 H2AC17 H3C12 HAUS5 HEXA-AS1 HILPDA
HK3 HNRNPA3P1 HROB HS3ST1 HSBP1 HSD3B2 IDUA IFT74 IL10 IL25 IL2RB INHA INSR IQCE IQCH IQCK ISG20L2 ITGA2 ITGB1 JADE3 JRK KATNIP KCNA1 KCNB1 KCNC2
KCNJ9 KERA KIAA0319L KIF15 KIF18B KITLG KLF3 KLHL18 KLHL26 KLHL9 KNOP1 LAP3 LCN2 LCOR LLPH LOC100130354 LOC100507009 LOC100507619 LOC92249 LRRC32 LSR MAGEB3 MAGEB4 MAGOH2P MAGOHB
MAP9 MAPK10 MAPK7 MDM2 MEOX2 MIP MMP19 MMRN2 MOGAT2 MRM2 MS4A5 MYO1F MYO7B MZF1 N4BP3 NAA40 NACA2 NAT9 NCDN NDUFA13 NDUFAF7 NGRN NLK NLRP3 NR2F6
NR5A1 NXN NYX OR11A1 OR1A2 OR7A10 OSBPL7 P2RY13 P4HB PALLD PBX1 PCDHGA10 PCDHGA8 PCMTD2 PCNX1 PDE6H PDE7B PEG3 PIK3C2B PIK3CD PLA2R1 POFUT2 PPARG PPP1R13L PPP1R9A
PRDM10 PRKACG PRKX PRL RAB40A RAPGEF2 RBBP9 RBM3 RCHY1 RFX1 RFX3 RNF17 RPL19 RPL28 RPL7 RPRD1A RPS14 RS1 RYR3 SAMHD1 SAXO6 SBF1 SDHAP1 SGCG SH2D3C
SIK2 SINHCAF SLC19A3 SLC2A4 SLC34A1 SLC7A2 SLCO1A2 SNIP1 SOS2 SOX1 SPAM1 SPIDR SPIN2A ST20 ST3GAL1 STEEP1 STIL STK10 STXBP5L SUMO1 SYN2 SYT12 TAF1A TAGLN TAS2R16
TAS2R4 TASL TBR1 TCIRG1 TCP10L TGFB3 THPO TMEM14B TMEM8B TNFRSF4 TNFSF11 TOX4 TRAV8-3 TRIM5 TRIM52 TSHR TUBA1A TUBB7P TUFM TULP1 UBE2B UBQLN4 UCP1 USP46 UTP14C
VAMP1 VASH2 VENTX VIM VPS13A VPS13B VPS50 VPS72 WDHD1 WTAP ZBTB6 ZFP30 ZNF205-AS1 ZNF224 ZNF227 ZNF280D ZNF3 ZNF324B ZNF334 ZNF589 ZNF7 ZPR1P1 ZSCAN12 ZSCAN9 ZXDB

Down-regulated or lower (300):
ABCG4, ACADVL, ACTN4, ACTR1A, ADAM15, ADAM20, ADCY10, ADCYAP1R1, AKAP8L, AMHR2, ANAPC5, ANKRD40, ANO10, ANXA2P3, APBA1, APTX, AQP3, ARAP2, ARF3, ARL6IP4, ASAP3, ASTE1, ATAD3A, ATF7, ATP12A,
ATP6AP1, BCL2L1, BCL2L10, BICRAL, BOK, BORCS6, C11orf68, CAMKMT, CAPG, CASKIN2, CASZ1, CCL16, CCZ1B, CD320, CD47, CD81, CDCA4, CDK20, CERS2, CFAP410, CFL1, CIC, CINP, CLDN11, CLIP1,
CNTNAP2, COG4, COX17, CRAT, CRCP, CXCL6, CYP2A7P1, CYTH3, DBH, DDX28, DECR2, DGKQ, DHTKD1, DIAPH1, DLX6, DNAJB12, DOLPP1, ECD, EDAR, EEF1A1, EMCN, EML3, EPOR, ERBB2, ERGIC3,
EVX1, EZR, FADD, FAM216A, FAM50A, FBXL15, FEZ2, FGB, FGF6, FIS1, FKBP8, FOLH1, FSTL1, FURIN, FZR1, GFER, GGA3, GNG12, GNRH2, GRK2, GSK3A, GTF2F1, HCG26, HDAC7, HIVEP2,
HLA-DPA1, HMGA1, HMGXB3, HR, HSPBP1, HTR5A, IFT122, IGHG1, IL36RN, INO80B, ISOC1, ITGA5, JADE1, JMJD1C, JPH2, KATNB1, KCNK7, KCNN2, KDM5B, KRT37, LBR, LMBR1L, LMX1B, LOC390940, LOC730227,
LONP1, LRRC20, LRRC23, LSM2, LTC4S, LY6G6D, LYPLA2, LYPLA2P1, MAPK11, MAPK8IP3, MATN1, MCM5, MCRS1, MDFI, METTL25B, MMP17, MMP26, MORC1, MRPL23, MRPS18A, MRPS22, MTMR1, MTMR12, MYC, MYL9,
NAALADL1, NCKIPSD, NCLN, NDUFB4, NENF, NEURL1, NFX1, NHP2, NMBR, NME1, NOL9, NRG2, NRP2, NTN3, NUDC, NUP93, NUP98, OGDH, OR7E19P, ORC2, OTUD4, PADI3, PBX2, PC, PCBP4,
PCDHB11, PDCD11, PDE1C, PDLIM7, PFDN1, PFKFB4, PFN1, PHLDB1, PIP5K1C, PITX2, PLXNB3, PML, POU3F4, PPA2, PPAN, PPP1CA, PPP1R11, PPP2R5A, PPP2R5B, PPT2, PRDM13, PRDM8, PRKAB1, PRKCH, PRO2964,
PROCR, PRORP, PRPF39, PRY, PSENEN, PSME4, PTCD1, PYCR1, PZP, RAB17, RAC2, RAF1, RBM42, RCC1L, RDH8, RECQL5, REEP2, REM1, RFC2, RHOT2, RIN1, RINT1, RND3, RNF123, RNH1,
RPL13P5, RPL23A, RPL32, RPL34, RPL41, RPL7A, RPLP1, RPP40, RPS10, RPS15A, RPS18, RPS23, RPS24, RPS4Y1, RRP7A, SATB1, SCAF4, SCGB2A1, SCLY, SCUBE3, SGCA, SGCB, SH2B1, SLC12A4, SLC26A1,
SLC33A1, SLC35B1, SLC39A2, SLC49A3, SLC52A2, SLC5A4, SLC6A2, SLC8B1, SLC9A7, SLIT3, SMO, SNAPC2, SNRNP70, SPARC, SPN, SPRR2C, SRF, SSNA1, STAM, STXBP2, STYXL1, TACR2, TAFAZZIN, TCERG1, TCF12,
THAP11, TLK1, TMCO1, TMEM147, TRADD, TRAPPC3, TRPV2, TSPAN5, TTTY14, TUBB6, UBC, UBIAD1, ULBP2, UNC93A, UQCC1, USP3, USPL1, UTP25, VEZT, WDR12, WWTR1, ZBTB7B, ZDHHC24, ZNF197, ZNF576
